# Anterior Cingulate Cortex And Caudate Nucleus Coexpressed Gene Module PMID17101986

Organism: Mus musculus
Source: Enrichr library HDSigDB Mouse 2021
Set type: gene signatures collected for Huntington's disease research
Resource: https://www.hdinhd.org/

Genes (103):
Spacdr, Htra1, Sox9, Slc1a2, Aldh4a1, Myo10, Gstm4, Glul, Phlpp1, Ptprz1, Ppp1r3c, Iqck, Acsbg1, Ddr1, Gabrb1, Camta1, Ube4b, Cdk16, Bmp7, Scrg1, Hadhb, Snta1, Ppp2r1a, Ntsr2, Itpkb,
Gja1, Lpcat4, Slc12a5, Adgrl3, S100a1, Nsg1, Kcnn3, Phgdh, Ahcyl1, Gpr137b, Fgfr3, Rab40c, Pbxip1, Gstm2, Spon1, Lrp10, Arhgef11, Adgra3, Gpc5, Gcsh, Eno2, Aldh6a1, S100a13, Scn2b, Lrig1,
Ptpn11, Lypd1, Ntrk2, Aldh7a1, Cnn3, Cdk2ap1rt, Adgrg1, Prkcz, Gstm7, Glud1, Trip6, Fbxl7, Rida, Rab31, Moxd1, Mt3, Pfkm, Pgap4, Rhobtb3, Mlc1, Nr2e1, Ncan, Fgf2, Sh3glb1, Sox2,
Amot, Thbs4, Smox, Ica1, Lrp4, Sntb2, Tmem47, Id4, Cbfb, Gpm6b, Fxyd1, Gstm5, Bbox1, Nprl2, Tubgcp4, Rusc1, Itpr1, Pdlim5, Aldh1l1, F3, Aqp4, Axl, Mertk, Tnik, Rbp1,
Yes1, Marchf6, Atp1a2

Study: PMID:17101986
